Organism: Rattus norvegicus
Source: Enrichr library DrugMatrix
Set type: genes differentially expressed in rat or human cells and tissues after a compound
Resource: https://ntp.niehs.nih.gov/drugmatrix/

Up-regulated or higher (309):
Txnip, Cyb5a, Tfrc, Ifrd1, Abca8a, Auh, Hmgcr, Yrdc, Slc16a1, Ivd, Gck, Ppa1, Psmb3, Psmb7, Zfhx4, RT1-Da, Cyp3a18, G3bp2, Apoe, Stradb, Rab11a, Ndel1, Fmo3, Mpc1, Zfp36,
Sik1, Tbce, Hspe1, Gstt3, Dnaja2, Rpl39, RGD1563521, Rpl35a, Hsd17b10, Tat, Ace, Csnk1d, Tm9sf2, Fabp7, Ntmt1, Ppp1r3c, Srsf11, Osbpl9, Gsta2, Cycs, Bag3, F5, Nubp1, Atp6v1f, Fabp1,
Sc5d, Cstb, Rpl10, Hspb8, Jun, Tagln2, UGT1A6, Klf6, Ets2, SULT1C1, Hspa8, Tmem97, Chka, Serpina10, Ibsp, Uqcc2, Arl8b, Atp1b1, Btg2, Chchd3, Ctsl, Rpl12, Nudt4, Rpl32, Slc27a2,
Prdx1, Cyp2c11, Cela1, Atp1b3, Maob, Cyp1a2, Azgp1, Retreg1, Sds, Commd6, Nlgn2, Tnfrsf12a, Cyp2c22, Apoa1, Sccpdh, Fkbp11, Mrpl32, Ccl6, Ppp2ca, Usp33, Pdia4, Id2, Araf, Pnpla2, Asgr2,
Tnf, Tgoln2, Sod1, Igfbp2, Ndufs7, Psma5, Rida, Trak2, Gstm1, Pon1, Nifk, Slc10a1, Calm2, Cyp2c6, Rps5, Ppm1a, Fos, Mrps7, C9, Aif1, Crem, Arg1, Arl1, Slc22a1, Ephx1,
Ier2, Nit2, Ubl3, Pdcd2, Slc38a2, Psma2, Nedd8, Rbp1, Itm2c, Rab29, Ppie, Psme1, Alad, Grpel1, Ang, Uqcrc2, Gnpnat1, Gch1, Vmp1, Slc25a25, Kctd6, Rps11, Ubqln1, Acaa2, Gk,
Emc3, Hmga2, Rnf139, Cyp2e1, Cebpd, Tsku, Suclg1, Mif, Rhoa, Slco1a1, Tmem223, Hao2, Ctsc, Zfp36l1, Papolb, Sar1b, Cd74, Fndc3a, Tmem256, Ube2b, Idi1, Akr1a1, Col18a1, Ppp1cb, G6pc1,
Gstp1, Herpud1, Crym, Fth1, Sod2, Ndufb8, Nipsnap3a, RGD1565157, Eif2s2, Pck1, Rps15, Eif5, Asgr1, Pdk4, Pfdn5, Sdf2l1, Psmd6, Gdi2, C2, Pdcd6ip, Depp1, Tmt1a, Memo1, Crot, Cdo1,
Ndfip1, Rps17, Lamp2, Fgb, Enc1, Tfam, Rcl1, Dstn, Psmc2, Ivns1abp, Psma6, Uso1, Psmb4, Ldha, Hspa5, Gc, Acsl3, Rab17, Cd63, Slc19a2, C1h11orf58, RGD1564906, Canx, Slc25a33, Rnls,
Nupr1, Tmed9, Gclc, Rps3a, Inmt, Tsc22d3, Plekhb1, Pnpt1, Atp5mc2, Cpeb4, Cidea, Pdia3, G0s2, Selenof, RGD1561181, Cdh1, Pdlim1, C4bpa, Ube2g2, Ces1c, Cyp7a1, Nedd4l, Timm10, Mtss1, Mfsd2a,
Cisd1, Txn1, Hacd2, A2m, Hp, RGD1565889, Ndufa3, Cxcl1, Atf3, C1qa, Ccs, Ndufv2, Clk4, Nop9, Ltap1, Adamts1, Smad5, Chac1, Ran, Sec11a, Eif2s1, Rpsa, Ugdh, Zfp354a, Atp5mc1,
Eif4a1, Osgin1, Cyp3a23-3a1, Vegfa, Tmem205, Dnajc3, Cyp2a2, Serpina3n, Abcb11, Acsm2, RGD1309362, Nme2, Yipf5, Tmed7, Serpina7, Gadd45a, Cdc42, Hprt1, Atp6v0b, Oas1k, Cyp4f6, Ephx2, Rps10, Npm1, Guk1,
Ugt2b15, Slc66a2, Rpl29, Nr1h4, Decr1, Mrpl14, Yipf1, Lurap1l, H1f0

Down-regulated or lower (291):
Hexa Dmac1 Alcam Pgrmc2 Prodh2 Adtrp Smpd1 Smim14 C13h1orf115 Tpt1 Cxxc5 P4hb Serping1 Sparc Ip6k1 Lman1 Acat1 Man2c1 Ei24 Glul Icam1 Shmt2 Xpo7 Gnmt Gls2
HSD3B Kmo Ndufb5 Pon2 Esd Hsbp1 Gusb Bkgd Eif3h Ankrd46 Slc25a30 Npc2 Mtarc1 Vtn Serpind1 Abhd14b Tram1 Ahcy Hnrnpm Rab38 Pkig Pex5 Phb2 Mavs Acta2
Slc37a4 Ssna1 Akr1d1 Gda Serpina11 Sigmar1 Nit1 Cpn1 Glod5 Apoa2 Rnf10 Havcr1 Nsdhl Mrpl15 Plbd2 Tmem176a Hal Atp5mc3 Tubb4b Plbd1 Myh9 Ghdc Dapk1 Alb Orm1
Glyatl2 Akt2 CES5 Aadat Clp1 Cpb2 Fez2 Pnp Acadm Pacc1 Abcc6 Hrg Vkorc1 Adhfe1 Adss2 Cebpa Selenbp1 Pgk1 Dram2 Akr1c14 Nnt Sypl1 Adipor2 Upb1 Eci3
Lamp1 Adh1c Uqcrh Sts Spcs3 Ostf1 As3mt Slpi Hsd3b7 Tcp1 Cxcl12 Gys2 Ddc Kynu Znrf1 Arap1 Pmvk Mcee Slc25a10 Ctdsp1 C1qbp Banf1 Foxa2 Selenop Timm8a1
Thada Nipsnap1 Serp1 Mxd4 Acsl4 Selenow Taldo1 Pemt Slc34a2 Pklr Pyroxd2 Agpat2 Cisd3 Srd5a1 Ppif Psmg1 Rpl6 Csrp1 Pxmp2 Sult1a1 Sult2a1 Urah Enpp1 Gsta3 Slc22a18
Itih3 LOC120101643 Plg Gamt Ethe1 Etfb Map2k5 Dhrs1 Cox7b Micos10 Tmem14c Tmem150a Fetub Sptbn1 Acox2 Dpp4 Adi1 Fasn Nudt7 Furin Atp5pb Faap24 Chmp5 Gne Lcat
Abat Tbca C4bpb Bsg Nudt16 Tpcn1 Stat2 Pecr Rab5if Cmbl Rps20 Pmpca Ca5a Ca3 Reep6 Itih4 Mtch2 Acad8 Haao Srsf5 Atp5po Fads1 Mrfap1 Plpp3 Creg1
Ppdpf Lipc Gclm Zfand6 Inhbe Dmgdh Stmn1 Slc39a8 Rrbp1 Ccdc126 Pigr Papss2 Fem1b Capn15 Gars1 Gnb1 Egln1 Cbs Calm3 Slco2b1 Acox1 C3 Snw1 Mgst1 Hacl1
Atp5f1a Dhtkd1 Cdh17 Pccb Lrp1 Stac3 Mpp1 Prph Aspg Rps6 Perp Gjb1 Mbl1 Il33 Cox14 Apoa5 Baat Rarres2 Os9 Slc38a3 Acy1 Avpr1a Rnase4 Cib1 Cdv3l1
Nrep Tmem183a Cideb Serpina3c Eef1b2 Wsb2 Sdhb C17h6orf62-ps1 Ftcd Otc Cops9 Slc6a12 Mrps5 Alas2 Mogs Tst Spp2 Park7 Dgat2 C10h5orf15 Rps19 Nr1h3 Cavin3 Arhgef19 Rpl23
Gbe1 Isca2 Hadh Tmcc2 Stap2 Cd14 Dpys Apcs Btbd2 Popdc2 Ldhal1 Aldh3a2 Msmo1 Cp Wfdc2 Ttc19

Set: Pergolide-1.1 mg/kg in CMC-Rat-Liver-3d
